# BRD-K61033289_15-Deoxy-?12,14-prostaglandin J2_LOVO_6.0_h_10.0_um

Organism: Homo sapiens
Source: Harmonizome dataset LINCS L1000 CMAP Signatures of Differentially Expressed Genes for Small Molecules
Set type: small molecule perturbation
Association: gene-small molecule associations by differential expression of gene following small molecule perturbation
Measurement: gene expression by L1000 assay

Increased expression (66):
HLA-DQA1, ABCC3, TXNRD1, FGG, 1060P11.3, LAMA3, AKR1C3, FGFR2, VEGFA, ALDH3A2, ARL4C, EFEMP1, TRIM16, CBR1, URI1, RAD23B, FOXJ3, AKR1C2, GCLM, TFF3, TUBB2B, GSTA4, AKR1B10, DST, ME1,
CHI3L2, PFN2, STC2, TACSTD2, ALDH3A1, ODC1, RHOB, G6PD, CA12, TPD52L1, CHI3L1, PGD, AKR1C1, PLP2, UCHL1, GCLC, HMOX1, SFN, NRCAM, FOSL1, HSPA6, BAG3, LEF1, SEPTIN6, AUTS2,
NAMPT, S100A2, ZNF586, GOLM1, LYPD3, KRT6A, SQSTM1, CLU, KRT17, IDH1, XIST, DDIT4, NET1, NQO1, SLC7A11, IGHD

Decreased expression (46):
GGT1, NUP85, SLC39A8, TFRC, CXCL14, SRSF6, THBS2, KCTD12, DPYSL2, ADD3, CYCS, KCNK1, BEX1, TNS3, DCUN1D4, ZNF185, ADAMTS1, ITPRID2, FABP4, THBS1, POSTN, GREM1, CTSK, CEACAM6, COL13A1,
TLR4, VNN1, SPARC, FBN1, PLSCR4, FILIP1L, DDX21, CD59, CCN1, IKZF1, TFPI, POLR2K, PLN, ID2, VCAN, HES1, NREP, NMNAT2, PXDN, GLIPR1, CHRDL1
